Ipriflavone-1500 mg/kg in CMC-Rat-Liver-1d
Rattus norvegicus, Enrichr library DrugMatrix

Set type: genes differentially expressed in rat or human cells and tissues after a compound
Resource: https://ntp.niehs.nih.gov/drugmatrix/

Up-regulated or higher (301):
Ugp2, RGD1564906, Atp5f1d, Popdc2, Tagln2, Timm13, Tmed9, Vrk3, Selenoi, Abcb6, Mrps5, Exosc4, Psmc4, Asgr2, Hacl1, Nsdhl, Gclm, Akr7a3, Timm23, Isca1, Fads2, Cyp1b1, Cyp2c6, Etfb, Dohh,
Ca3, Depp1, Akt2, Ldhal1, Clec4f, Chpt1, Pdia4, Rps3a, Dus1l, RGD1561181, Ephx2, Hsd17b2, Cyp2e1, Acadvl, Rpsa, Dpyd, Kat2b, C1qbp, Retsat, Hsd17b10, Rrp7a, Pdlim1, Mrps23, Gk, Rps5,
Nme2, Nherf1, Rack1, Acaa2, Slc22a18, Acaa1b, Cfl1, Fcgrt, Sorbs1, Park7, Sult1e1, Prdx1, CES5, Pdcd6, Proc, Ctsf, Xylb, Calm2, Rbbp7, Slc22a7, Cops6, Fahd2a, Gchfr, Slc16a1, Slc2a2,
Psmc1, Nr0b2, Mgp, Vamp4, Cmbl, Slc37a4, Prelid1, Gdi2, Use1, Rpl32, Sds, Decr1, Ugt2b15, Gck, Suclg1, Ppp1cc, Tmem50a, Adi1, Cldn3, Gamt, Etf1, C1qb, Adora3, Orm1, Asgr1,
Smad5, Uqcrh, Cyp4f6, Prkd3, Bsg, Map2k5, Slc27a2, Khk, Hspa8, Csad, Slc38a2, Nedd4, Ndufs2, Apoa2, Vps51, Serpini2, Psme1, Nlrp6, Cavin3, Fth1, Abhd8, Tmem14c, Cycs, Idi1, Lamp2,
Acly, Vtn, Ppfibp1, Ehhadh, Slc10a1, Aadat, Scp2, Pabir1, Grhpr, Fbp1, Prph, Psme2, Gnpnat1, Cdo1, Slc25a20, Tat, Alad, Dstn, Crot, Swi5, Atp5mf, Emc3, Lyplal1, Lamtor2, Vegfa,
Slpi, Nipsnap3a, Rps11, Psmd2, Hadh, Cyp51, Mrpl32, Asic3, Cltc, Tst, Sod1, Scarb1, Hmgcr, Hsd17b12, C5h1orf210, Os9, Mgat1, G6pc1, Zfp354a, Pts, Amacr, Abcc2, Trir, Tgfbr1, Ttn,
Pon1, Fah, Fabp7, Herpud1, Dapk1, Eef2, Ppp4r3a, Ldha, Rnf139, Mag, Gsta2, Snrpel1, Tpt1, Kcna2, Ppcs, Fbxo9, Fbxw5, Arl8b, Lrpprc, Wbp2, Ndfip1, Cpt2, Sdcbp, Tln2, Irak1,
Gstm1, Hsd3b7, Cyp7a1, Prx, Itih3, Acadl, Azgp1, Bri3, Serpina3m, Pck1, Ppm1a, Fem1b, Pdia3, Shmt2, Stbd1, Cox18, Mif, Mpst, Atp6v1f, Abi1, Nlgn2, Mecr, Tmbim6, Mlycd, Fh,
Eif4a1, Exosc5, Fads1, Rbis, Atp5mc1, Il6r, Apoe, RGD1565157, Enpep, Plg, Sult2a1, Mdh2, Gjb1, Hp, Inhbe, Tsku, Jtb, Spp2, Npm1, Mbl1, Jade1, Ghdc, Katnbl1, Foxa3, Aox1,
Rps17, Stradb, Acsl1, Myh9, Pcbp1, Sdc2, Hsd17b6, Abcb11, Cox7b, Cox5a, Uqcrc2, Pgrmc2, Tacr1, Cpt1a, Adh4, Sigmar1, SULT1C1, Apoc1, Atp5mc2, Mvd, Ang, Afg3l2, Acadm, Rpl10, UGT1A6,
Hmgcs1, Stard10, Msmo1, C4bpb, Glod5, Arf5, Cela1, Skic8, Ebpl, Pecr, Ctsc, Hadhb, Macroh2a1, Ggh, Nptxr, Rpl29, Sfpq, Rpl39, Ephx1, Rps10, Hmga2, Ap2m1, Pdcd6ip, Cr1l, Eif4ebp1,
Acox1

Down-regulated or lower (299):
Apoa1 Hhex Mrps24 C9 Ttc13 Mat1a G0s2 Ibsp Cisd1 Tbca Psma5 Urah Zfand6 Tram1 Pttg1ip Mpc1 Timm10b Rab38 Napa Mrps33 LOC120101643 Kmo Alb Tmem147 Atp1b1
Cfi Tmem256 Slc39a8 Atp5mc3 Slc22a1 Apoa5 Pnrc1 Enpp1 Ppa1 Sf3b2 Ankrd13c Rnf181 Coa5 Rcbtb2 Psmb3 Ubl4a Upb1 Copz1 Lage3 Papss2 Pgap6 Aldh3a2 Mpnd Atp5f1c Hmgn1
Peli1 Apoo Chmp5 Gbe1 Isca2 Cpq Bmal1 Hprt1 F10 R3hdm2 Banf1 Dpys Ube2b Ccdc47 Stt3b Gnb1 Icam1 Magt1 Enpp3 Clp1 Eef1b2 Rps19 Fetub Gclc Cmpk1
Pex5 Mgat3 Immt Serpina3c Ccl6 Mrps12 Rpl12 Spop A2m Sec11a Eif2s1 RGD1309362 Cd302 Ccdc126 Slco2b1 Ssna1 Cth Apcs HSD3B Pxmp4 Mrfap1 Cops9 Selenop Ndufv2 Fkbp11
Snrnp25 Nit1 Hsbp1 C18h18orf32 Gsta3 Dnpep Klkb1 Txnip St3gal6 Rps8 Cp Dio1 Sumo3 Aldh6a1 Larp4b Sdhb Rpl10a Cyp2a2 Hspa5 Dars1 Cpb2 Mgmt Cyp1a2 Lrp1 Cdc50a
Manf Gls2 Echs1 Mrps16 Adss2 Adh1c Dynlt3 Sparc Anp32e Lman1 Lrpap1 Actl6a Rpl6 Gda Dgat2 RT1-Da Lmbrd1 Pgk1 Inmt Tmed7 Timm8a1 Diaph1 Ahcy Sult1a1 Phb2
Ldhd Fabp1 Lcat Cnot8 Gnmt Ei24 Stac3 Ndufb5 Pklr Pccb Cyp2c22 Serpina11 Smim14 Tm4sf4 Mal2 Nob1 Nrep Rnase4 Slc25a30 Serping1 Irf2bpl Tfrc Ppp1r3c Plod1 Tyrobp
Srd5a1 Fcna Snx3 Atp5f1a Cd14 Erlin1 Adipor2 Litaf Mgst1 Prdx4 Uso1 Pop5 Rcl1 C3 Psmg1 Nap1l4 LOC100910973 Mrps7 Cyp3a18 Ftcd Mtch2 Stmp1 Ubqln1 Tmem183a Fbxo7
Yipf1 Mgat4b Pmpca Dab2ip Tmem176a Laptm4b Pnp Manbal Cxcl12 Emc2 Hexa Bckdhb Tmpo Hrg Glul Itih4 Dhtkd1 Ptpa Tubb4b Prodh1 Serbp1 Znrf1 Rab29 Comt Trap1
Abhd14b Bkgd Spcs3 Foxa2 Vdac2 Arf4 Itpa Txn1 Pmvk C13h1orf115 Pkig Timm10 Smpd1 Tor1a Rarres2 S100a16 Osgin1 Aifm1 Ethe1 Rab17 Ubr7 Rpl23 Clpx Insig2 Serp1
Pah LOC679725 Gars1 Manba Pxmp2 Ndufb11 Akr1d1 Puf60 Fasn Gc Zfp36l1 Hspe1 Havcr1 Tprg1l Alcam Nsun2 Fez2 Sert1 Esd Acsl4 Slc19a2 Ndufa5 Dcxr Serpina10 Btf3
Usp5 Sar1b Rps6 Ddx27 Nit2 Ube2l6 RGD1565889 Nipsnap1 Snw1 Ddx6 Amfr Ppif Ddc Prodh2 Avpr1a Mrpl28 Atp6v0b Pacc1 Tcp1 Rad23b Cdc42 Pfdn1 Cideb Rnls
